Gene list: CPC006 HA1E 24H-BRD-K05649647-20.0
Species: Homo sapiens
Database: Enrichr library LINCS L1000 Chem Pert
Set type: genes differentially expressed after treatment with a drug or compound
Resource: https://clue.io/

Up-regulated or higher (108):
ABCA1, ADAM10, ADH5, ALG12, ANP32A, APEH, APOE, ARID4B, ARID5A, ASB4, ASRGL1, ATP2B1, BBLN, C2CD5, C5, CA4, CCDC144A, CD40, CDC14A, CDH3, CDHR1, CGGBP1, CHAC1, CHST5, CRTAP,
CTF1, CXCR4, CYP2J2, DAPK1, DBH, DNAJC6, EIF2B3, EIF3J, ENSA, EPN2, EPS8, ERLIN1, FAM234B, FBXO9, FRS3, GRID2, GTSE1, HCRTR2, HDAC1, HDAC6, HHLA1, HSD17B11, HUNK, HUS1, IMPG1,
INF2, INHBE, INO80B, ITGA10, ITGBL1, KAT8, LAMA2, LDLRAP1, LOC100499177, LOC145678, LOX, MEIS3P1, MIS18A, MLEC, MSX1, MTMR7, NBR1, NPBWR2, NPDC1, NPRL3, NR0B2, OASL, OSBPL7, PGAM1, PGGT1B,
PIGH, PLXNB2, PMP22, PNLIPRP2, PPFIBP2, PPIA, PPP1R7, PPP2R5E, PRKX, PSG1, PTGDR, PTGES, PTMA, RASGRP2, RBM15B, RFC5, RPA2, SYNRG, TAPBPL, TAX1BP1, TBC1D1, TCP10L, TG, TRAP1, UBR7,
UCP3, WASHC3, YIPF1, ZNF821, ZWILCH, ZWINT, ZXDB, ZXDC

Down-regulated or lower (102):
- ABCD1 (ATP binding cassette subfamily D member 1)
- ESRRA (estrogen related receptor alpha)
- ARL4C (ARF like GTPase 4C)
- XBP1 (X-box binding protein 1)
- ADCY2 (adenylate cyclase 2)
- AP1M2 (adaptor related protein complex 1 subunit mu 2)
- CD7 (CD7 molecule)
- CEACAM5 (CEA cell adhesion molecule 5)
- PTGS1 (prostaglandin-endoperoxide synthase 1)
- ACSBG1 (acyl-CoA synthetase bubblegum family member 1)
- GADD45B (growth arrest and DNA damage inducible beta)
- COL8A1 (collagen type VIII alpha 1 chain)
- LYRM1 (LYR motif containing 1)
- SATB1 (SATB homeobox 1)
- CA12 (carbonic anhydrase 12)
- DECR2 (2,4-dienoyl-CoA reductase 2)
- NR2C2 (nuclear receptor subfamily 2 group C member 2)
- BBIP1 (BBSome interacting protein 1)
- COX5A (cytochrome c oxidase subunit 5A)
- DNASE1L1 (deoxyribonuclease 1 like 1)
- PSMC6 (proteasome 26S subunit, ATPase 6)
- DSCR4 (Down syndrome critical region 4)
- LINC00574 (long independently transcribed non-coding RNA 574)
- CD86 (CD86 molecule)
- APBB2 (amyloid beta precursor protein binding family B member 2)
- ATF7IP (activating transcription factor 7 interacting protein)
- EHMT1 (euchromatic histone lysine methyltransferase 1)
- RNH1 (ribonuclease/angiogenin inhibitor 1)
- BLZF1 (basic leucine zipper nuclear factor 1)
- DHRS2 (dehydrogenase/reductase 2)
- KCTD5 (potassium channel tetramerization domain containing 5)
- BBS4 (Bardet-Biedl syndrome 4)
- DRAM1 (DNA damage regulated autophagy modulator 1)
- CEP135 (centrosomal protein 135)
- BABAM2 (BRISC and BRCA1 A complex member 2)
- EVA1B (eva-1 homolog B)
- CCND3 (cyclin D3)
- BTD (biotinidase)
- ASAP3 (ArfGAP with SH3 domain, ankyrin repeat and PH domain 3)
- AKT3 (AKT serine/threonine kinase 3)
- CCNL2 (cyclin L2)
- TIPARP (TCDD inducible poly(ADP-ribose) polymerase)
- RPP38 (ribonuclease P/MRP subunit p38)
- CSPG4 (chondroitin sulfate proteoglycan 4)
- CCDC59 (coiled-coil domain containing 59)
- CDK2 (cyclin dependent kinase 2)
- ALPL (alkaline phosphatase, biomineralization associated)
- DNAH3 (dynein axonemal heavy chain 3)
- ABCA2 (ATP binding cassette subfamily A member 2)
- PPIL2 (peptidylprolyl isomerase like 2)
- C6orf62 (chromosome 6 open reading frame 62)
- EGFR (epidermal growth factor receptor)
- RPN1 (ribophorin I)
- CETN2 (centrin 2)
- DLGAP4 (DLG associated protein 4)
- TP53BP1 (tumor protein p53 binding protein 1)
- CR2 (complement C3d receptor 2)
- DSG2 (desmoglein 2)
- GRK3 (G protein-coupled receptor kinase 3)
- ASIC2 (acid sensing ion channel subunit 2)
- GTF2E2 (general transcription factor IIE subunit 2)
- GPR88 (G protein-coupled receptor 88)
- AHNAK (AHNAK nucleoprotein)
- CCL5 (C-C motif chemokine ligand 5)
- H4C4 (H4 clustered histone 4)
- NOTCH1 (notch receptor 1)
- CD40 (CD40 molecule)
- IKBKB (inhibitor of nuclear factor kappa B kinase subunit beta)
- ART1 (ADP-ribosyltransferase 1)
- ERAL1 (Era like 12S mitochondrial rRNA chaperone 1)
- CCNC (cyclin C)
- TMED10 (transmembrane p24 trafficking protein 10)
- NR2E1 (nuclear receptor subfamily 2 group E member 1)
- ARHGAP28 (Rho GTPase activating protein 28)
- GRN (granulin precursor)
- PVRIG (PVR related immunoglobulin domain containing)
- ELOC (elongin C)
- RSRP1 (arginine and serine rich protein 1)
- NUP133 (nucleoporin 133)
- CDKN2D (cyclin dependent kinase inhibitor 2D)
- CALR (calreticulin)
- TSPAN3 (tetraspanin 3)
- MAPKAPK2 (MAPK activated protein kinase 2)
- UBE2L6 (ubiquitin conjugating enzyme E2 L6)
- OXCT1 (3-oxoacid CoA-transferase 1)
- SGCB (sarcoglycan beta)
- DPYD (dihydropyrimidine dehydrogenase)
- AKT1 (AKT serine/threonine kinase 1)
- PLSCR1 (phospholipid scramblase 1)
- SLC2A6 (solute carrier family 2 member 6)
- HROB (homologous recombination factor with OB-fold)
- POP4 (POP4 ribonuclease P/MRP subunit)
- GOLPH3 (golgi phosphoprotein 3)
- NOP14-AS1 (NOP14 antisense RNA 1)
- BCL2 (BCL2 apoptosis regulator)
- DYNC2LI1 (dynein cytoplasmic 2 light intermediate chain 1)
- PUM2 (pumilio RNA binding family member 2)
- PXN (paxillin)
- CALCB (calcitonin related polypeptide beta)
- HHEX (hematopoietically expressed homeobox)
- DNAJC9 (DnaJ heat shock protein family (Hsp40) member C9)
- DPT (dermatopontin)
